# LJP006 SKBR3 3H-WYE-125132-0.12

Organism: Homo sapiens
Source: Enrichr library LINCS L1000 Chem Pert
Set type: genes differentially expressed after treatment with a drug or compound
Resource: https://clue.io/

Up-regulated or higher (14):
UGCG, ANXA1, GRB7, LOC100505650, APOBEC3B, H2BC8, CDKN1B, PLS1, ARID5B, CAV1, SULF1, DUSP5, FXYD3, ENPP2

Down-regulated or lower (31):
- ASNS (asparagine synthetase (glutamine-hydrolyzing))
- MT1X (metallothionein 1X)
- DNAJB1 (DnaJ heat shock protein family (Hsp40) member B1)
- RCAN2 (regulator of calcineurin 2)
- FRZB (frizzled related protein)
- FABP5 (fatty acid binding protein 5)
- ITM2A (integral membrane protein 2A)
- CADM1 (cell adhesion molecule 1)
- BEX3 (brain expressed X-linked 3)
- TCEAL9 (transcription elongation factor A like 9)
- DNAJA3 (DnaJ heat shock protein family (Hsp40) member A3)
- CRK (CRK proto-oncogene, adaptor protein)
- TF (transferrin)
- G0S2 (G0/G1 switch 2)
- GNAI1 (G protein subunit alpha i1)
- PEG10 (paternally expressed 10)
- LPL (lipoprotein lipase)
- ALOX5AP (arachidonate 5-lipoxygenase activating protein)
- CCND2 (cyclin D2)
- PCDH9 (protocadherin 9)
- CDKN1C (cyclin dependent kinase inhibitor 1C)
- PGBD5 (piggyBac transposable element derived 5)
- NXN (nucleoredoxin)
- SPP1 (secreted phosphoprotein 1)
- CDC25B (cell division cycle 25B)
- BAG3 (BAG cochaperone 3)
- FABP7 (fatty acid binding protein 7)
- CRYAB (crystallin alpha B)
- GATAD2A (GATA zinc finger domain containing 2A)
- CDC25A (cell division cycle 25A)
- CYP51A1 (cytochrome P450 family 51 subfamily A member 1)
